Organism: Mus musculus
Source: Enrichr library TF Perturbations Followed by Expression
Set type: genes differentially expressed after knockdown, knockout, mutation or overexpression of the named gene
Resource: http://www.ncbi.nlm.nih.gov/geo/

Up-regulated or higher (209):
A2m, A4galt, Abca7, Abhd1, Ackr5, Actg2, Actn2, Adamts15, Adamtsl2, Adamtsl4, Adgrd1, Adgrg3, Adgrl1, Adi1, Aldh1a2, Alpk2, Ankrd34b, Aoc1, Aqp5, Arsj, Bnc1, Atg9a, Batf2, Bcl3, Best1,
Bpifa1, Cacna1c, Calcb, Calhm6, Calml3, Cap2, Ccar2, Ccl17, Ccl2, Ccl22, Ccl7, Ccn5, Cd99, Cdc42ep1, Cdhr1, Cdkn2a, Cemip2, Cfd, Clca1, Col5a1, Col6a2, Corin, Cox6b2, Cox7a1, COX8BP,
Csf2, Cthrc1, Ctif, Cxcl14, Cxcl9, Cyp1a1, Ahrr, Cytl1, Dbp, Dcaf17, Ddt, Dhh, Dhrs7c, Dio1, Dmbt1, Dmrt2, Dnajb5, Lbp, Eln, Emilin1, Epha3, Fam110d, Fam167b, Fam199x, Fam3d, Fgl1,
Fn1, Fst, Gbp6, Rgs16, Gdpd3, Gdpd5, Gfpt2, Glycam1, Golm2, Gpc1, Gpihbp1, Gzmk, Hspa1a, Hspa1b, Hyal2, Id1, Idi1, Ido1, Igkc, Il6, Islr, Itgbl1, Itln1, Jag1, Jag2,
Kank4, Kcne2, Klf15, Klf4, Klk10, Klk8, Krt15, Lama1, Lama2, Lamc3, Lmcd1, Loxl1, Ltf, Lzts3, Map3k6, Mat1a, Mbd2, Me3, Metap1d, Mrgprf, Muc16, Muc5b, Myl3, Myl7, Myl9,
Nlrc5, Nnmt, Nos3, Notch3, Nr1d1, Ntf3, Olfml2b, Id3, Padi4, Paqr4, Pard6g, Pdgfb, Pgam2, Phex, Pla1a, Pla2g12a, Ccn3, Pmvk, Porcn, Prdm5, Prg4, Prmt8, Pygm, Rab4a, Rbm45,
Reg3g, Retsat, Rtn1, Saa1, Sc5d, Scarna13, Scn1b, Scube2, Selp, Sema3g, Sfrp1, Sp5, Slc10a6, Slc13a4, Slc24a4, Slc25a29, Slc27a3, Slurp1, Smad6, Smpx, Smtn, Sned1, Sqle, Src, Ssh3,
St6galnac2, Stard4, Stat1, Stk39, Sult1c2, Tgm1, Thbs1, Ticam1, Timp1, Tle2, Tm4sf5, Tmc5, Tmem119, Tmem14c, Tmem150a, Tmem252, Tmem37, Tmem45a, Tmem59l, Tnc, Tnfrsf12a, Tnfsf9, Tnni3, Trem1, Uaca,
Ubd, Upk3b, Vnn3, Vwf, Wfdc12, Wscd1, Wscd2, Xxylt1

Down-regulated or lower (215):
Abhd3, Ackr4, Acot1, Acot2, Acox2, Acsm1, Ada, Adap1, Ago2, Agrp, Ahsp, Alas2, Aldh2, Aldh3a1, Aox1, Ap2a1, Aplnr, Bank1, Bbof1, Bex1, Blnk, Bmp2k, Bmp8a, Bnipl, Btk,
Caps2, Cbr3, Ccdc122, Ccdc17, Ccl20, Ccr6, Cd19, Cd22, Cd300lb, Cd33, Cd37, Cd53, Cd72, Cd79a, Cd79b, Cd84, Cdhr3, Cep70, Chchd4, Clec10a, Clec4d, Cmpk2, Cnr2, Coq8a, Cox4i2,
Cpne5, Creg1, Scp2, Ctsk, Cxcl11, Cxcl13, Cxcl5, Cxcr5, Dcdc2a, Ddx60, Cr2, Dhdh, Dhx58, Dleu2, Dnaaf11, Dnajb14, Eaf2, Elf5, Ell3, Elp1, Eml5, Ercc6, Etfrf1, Fabp1, Fabp7,
Fbxo32, Fcmr, Fcrla, Fcrl1, Fnip1, Fpr1, Gas2l3, Gclc, Gclm, Gdf15, Ggact, Gjb6, Gngt2, Gpbp1l1, Gpr160, Gpr174, Gpr18, Gpx2, Gsta1, Gsta2, Gsta3, Gstm1, Gstm2, H4c2, Hmgcs2, Hmox1,
Hpcal4, Hpgd, Hvcn1, Ifi44, Ifi44l, Ifit2, Ifit3, Igfbp2, Iglc2, Il18, Il36g, Irf7, Isg15, Itga2, Itgb6, Itih2, Kif11, Kmo, Krt79, Lipa, Lipf, Lpl, Lrat, Lrrc23, Ly6d,
Ly9, Lypd6b, Mapk1ip1l, Marco, Mcemp1, Mcoln3, Mgst2, Mmp3, Morc3, Ms4a1, Mx1, Mx2, Myo1h, Mzb1, Negr1, Nfe2l2, Ninl, Nphs2, Npl, Npr1, Nqo1, Oasl2, Olfml2a, Parvg, Pdcd1,
Pdk4, Pgd, Ggt1, Pir, Pkig, Pla2g2d, Pla2g4b, Pml, Pon1, Pou2af1, Prdx6, Psca, Ptgr1, Ptprc, Pttg1, Pttg1ip, Pxdc1, Rab42, Rnf128, RPS4XP3, Rragd, Rsad2, Serinc4, Serpina10, SGO2,
Sik1, Slc11a1, Slc15a2, Slc18a2, Slc1a2, Slc25a12, Slc40a1, Slc7a10, Slc7a11, Snx6, Sp4, Spdyaos, Spib, Spink5, Sptssb, Srxn1, Stk25, Stmnd1, Sycp3, Tax1bp1, Tchh, Thnsl2, Thoc1, Tmem231, Tmem45b,
Tnfrsf11a, Tnfrsf13c, Tnfrsf14, Tspan32, Ttc16, Txnrd1, Ugt1a10, Usp18, Veph1, Vstm2a, Wdr83os, Xaf1, Xrn1, Ywhaz

Set: NFE2L2 KO MOUSE GSE18344 CREEDSID GENE 1261
Study: GSE18344
